BRD-K54906270_-666_A375_6.0_h_10.0_um
Homo sapiens, Harmonizome dataset LINCS L1000 CMAP Signatures of Differentially Expressed Genes for Small Molecules

Set type: small molecule perturbation
Association: gene-small molecule associations by differential expression of gene following small molecule perturbation
Measurement: gene expression by L1000 assay

Increased expression (4):
- SIAH2 (siah E3 ubiquitin protein ligase 2)
- LAT2 (linker for activation of T cells family member 2)
- CA1 (carbonic anhydrase 1)
- RGS2 (regulator of G protein signaling 2)

Decreased expression (25):
1060P11.3, ADGRF5, ALDOB, ANXA1, AZU1, CALD1, CFD, CILP, CLC, CPE, CPT1A, CRISP3, DEFA4, DHRS2, ELANE, FZD6, IGFBP7, MFAP5, MPO, MYH11, PLS3, PRTN3, SORL1, THBS1, UCP2
